Organism: Homo sapiens
Source: Enrichr library Proteomics Drug Atlas 2023
Set type: proteins whose abundance changes after treatment with a compound
Resource: https://www.nature.com/articles/s41587-022-01539-0

Up-regulated or higher (145):
ABCC3 ABCD1 ABHD3 ACSS2 ADGRG1 ADIRF ADPRH AGA AHNAK2 ALAS1 ALDH2 ALDH3A2 ALDH3B1 ALDOA ARHGEF28 ARSD ASS1 ATM BBS2 C1QTNF3 CALHM2 CAPN5 CASP4 CBR1 CCDC158
CDH1 CDKN1A CES2 CHST15 CLGN CNTNAP3 CRYL1 CTHRC1 DAP DLST DNAJB9 DTNB ERAP1 ERN1 F5 FDFT1 FHIT FOXC1 GATA2 GCLC GCSH GDF15 GGT1 GHITM GLG1
GPRC5C GRN GTPBP2 H6PD HOMEZ HSPA13 IFI35 KIAA0232 KIAA1191 KIF27 KLF4 KLK6 LOC400499 LRATD2 LRP11 LTBP3 MAP1B MRC2 MSRB2 MT1X MT2A NDRG1 NDUFA11 NIBAN1 NIPSNAP3A
NOTCH3 NQO1 NRP1 NTSR1 OLFM2 PBXIP1 PCBD1 PCBD2 PCDH1 PCK2 PDCD4 PDE2A PGPEP1 PHF21A PHGDH PIP PLAU PLEKHA2 PLIN2 PLXNB1 PNPLA2 PPL PPP1R15A PRG4 PROS1
PSAP PYGB QSOX1 R3HDM2 R3HDM4 RABAC1 RBCK1 RBKS RBL2 RNASE4 SARDH SDHAF4 SEC11C SEC24D SEMA3B SERPINB8 SERPINE1 SH3D19 SHC4 SKIL SLC1A1 SLC1A4 SLC25A39 SLC67A1 SLC7A11
SLFN5 SNTB1 SPTBN5 SYTL1 THSD4 TJP3 TMC4 TMED3 TMEM263 TNFRSF21 TNFRSF6B TP53I3 TRIM2 UPP1 USP30 VKORC1 VTN ZNF397 ZNF431 ZNF654

Down-regulated or lower (148):
- CENPE (centromere protein E)
- RACGAP1 (Rac GTPase activating protein 1)
- FBXO5 (F-box protein 5)
- DKK1 (dickkopf Wnt signaling pathway inhibitor 1)
- PBK (PDZ binding kinase)
- NUFIP1 (nuclear FMR1 interacting protein 1)
- DLD (dihydrolipoamide dehydrogenase)
- PPRC1 (PPARG related coactivator 1)
- CDC6 (cell division cycle 6)
- CDCA8 (cell division cycle associated 8)
- SUV39H1 (SUV39H1 histone lysine methyltransferase)
- MAST3 (microtubule associated serine/threonine kinase 3)
- CDCA2 (cell division cycle associated 2)
- CCN1 (cellular communication network factor 1)
- RAD51 (RAD51 recombinase)
- GALNT5 (polypeptide N-acetylgalactosaminyltransferase 5)
- PLEKHH2 (pleckstrin homology, MyTH4 and FERM domain containing H2)
- KIF2C (kinesin family member 2C)
- MYBL2 (MYB proto-oncogene like 2)
- BUB1 (BUB1 mitotic checkpoint serine/threonine kinase)
- INCENP (inner centromere protein)
- KIF18B (kinesin family member 18B)
- B4GALT3 (beta-1,4-galactosyltransferase 3)
- CTNNAL1 (catenin alpha like 1)
- CCDC170 (coiled-coil domain containing 170)
- SAPCD2 (suppressor APC domain containing 2)
- KIF18A (kinesin family member 18A)
- CDC7 (cell division cycle 7)
- MKI67 (marker of proliferation Ki-67)
- FBXO17 (F-box protein 17)
- F3 (coagulation factor III, tissue factor)
- MTRR (5-methyltetrahydrofolate-homocysteine methyltransferase reductase)
- ESPL1 (extra spindle pole bodies like 1, separase)
- ERVMER34-1 (endogenous retrovirus group MER34 member 1, envelope)
- CCNA2 (cyclin A2)
- TTK (TTK protein kinase)
- SPDL1 (spindle apparatus coiled-coil protein 1)
- FAM111B (FAM111 trypsin like peptidase B)
- ZNF267 (zinc finger protein 267)
- STK17B (serine/threonine kinase 17b)
- NOL3 (nucleolar protein 3)
- GTSE1 (G2 and S-phase expressed 1)
- CCNB2 (cyclin B2)
- AURKA (aurora kinase A)
- BUB1B (BUB1 mitotic checkpoint serine/threonine kinase B)
- CDKN3 (cyclin dependent kinase inhibitor 3)
- ORC6 (origin recognition complex subunit 6)
- GAS2L3 (growth arrest specific 2 like 3)
- DONSON (DNA replication fork stabilization factor DONSON)
- CEP55 (centrosomal protein 55)
- KIF23 (kinesin family member 23)
- SMTN (smoothelin)
- ARHGAP23 (Rho GTPase activating protein 23)
- CKS2 (CDC28 protein kinase regulatory subunit 2)
- CCND3 (cyclin D3)
- RRM2 (ribonucleotide reductase regulatory subunit M2)
- KIF11 (kinesin family member 11)
- PTTG1 (PTTG1 regulator of sister chromatid separation, securin)
- M1AP (meiosis 1 associated protein)
- RAD54B (RAD54 homolog B)
- LDLR (low density lipoprotein receptor)
- UHRF1 (ubiquitin like with PHD and ring finger domains 1)
- ZMYND19 (zinc finger MYND-type containing 19)
- NAGS (N-acetylglutamate synthase)
- RAD51AP1 (RAD51 associated protein 1)
- KIF22 (kinesin family member 22)
- AEN (apoptosis enhancing nuclease)
- SKP2 (S-phase kinase associated protein 2)
- UBE2S (ubiquitin conjugating enzyme E2 S)
- SNX17 (sorting nexin 17)
- HMMR (hyaluronan mediated motility receptor)
- SACK1D (scaffolding CK1 anchoring protein D)
- TOP2A (DNA topoisomerase II alpha)
- CCDC34 (coiled-coil domain containing 34)
- DTL (denticleless E3 ubiquitin protein ligase adapter)
- ITGB1BP1 (integrin subunit beta 1 binding protein 1)
- CRIM1 (cysteine rich transmembrane BMP regulator 1)
- CDC25A (cell division cycle 25A)
- CDCA5 (cell division cycle associated 5)
- UBE2C (ubiquitin conjugating enzyme E2 C)
- TPX2 (TPX2 microtubule nucleation factor)
- TTPA (alpha tocopherol transfer protein)
- PRC1 (protein regulator of cytokinesis 1)
- KLHL23 (kelch like family member 23)
- ODC1 (ornithine decarboxylase 1)
- KNL1 (kinetochore scaffold 1)
- TACC3 (transforming acidic coiled-coil containing protein 3)
- MCPH1 (microcephalin 1)
- SKA1 (spindle and kinetochore associated complex subunit 1)
- MTFR2 (mitochondrial fission regulator 2)
- CENPF (centromere protein F)
- DNA2 (DNA replication helicase/nuclease 2)
- RND3 (Rho family GTPase 3)
- CDCA3 (cell division cycle associated 3)
- MOCS1 (molybdenum cofactor synthesis 1)
- KIF26A (kinesin family member 26A)
- UCK2 (uridine-cytidine kinase 2)
- ANLN (anillin, actin binding protein)
- CDC20 (cell division cycle 20)
- EXO1 (exonuclease 1)
- HOXB7 (homeobox B7)
- SYTL3 (synaptotagmin like 3)
- UBE2T (ubiquitin conjugating enzyme E2 T)
- TK1 (thymidine kinase 1)
- TRIML2 (tripartite motif family like 2)
- PSRC1 (proline and serine rich coiled-coil 1)
- GMNN (geminin DNA replication inhibitor)
- DIAPH3 (diaphanous related formin 3)
- TRMO (tRNA methyltransferase O)
- PCLAF (PCNA clamp associated factor)
- UCK1 (uridine-cytidine kinase 1)
- CDC34 (cell division cycle 34, ubiquitin conjugating enzyme)
- FOXM1 (forkhead box M1)
- AURKB (aurora kinase B)
- UBE2A (ubiquitin conjugating enzyme E2 A)
- NUF2 (NUF2 component of NDC80 kinetochore complex)
- KLHL21 (kelch like family member 21)
- SPAG5 (sperm associated antigen 5)
- NDC80 (NDC80 kinetochore complex component)
- CLSPN (claspin)
- KNSTRN (kinetochore localized astrin (SPAG5) binding protein)
- TYMS (thymidylate synthetase)
- DLGAP5 (DLG associated protein 5)
- ARHGAP11A (Rho GTPase activating protein 11A)
- ECT2 (epithelial cell transforming 2)
- DEPDC7 (DEP domain containing 7)
- ASPM (assembly factor for spindle microtubules)
- SHCBP1 (SHC binding and spindle associated 1)
- ZRANB1 (zinc finger RANBP2-type containing 1)
- CKAP2 (cytoskeleton associated protein 2)
- TRIB1 (tribbles pseudokinase 1)
- PKMYT1 (protein kinase, membrane associated tyrosine/threonine 1)
- KIF20B (kinesin family member 20B)
- RNF145 (ring finger protein 145)
- CCNB1 (cyclin B1)
- IL10RB (interleukin 10 receptor subunit beta)
- MICA (MHC class I polypeptide-related sequence A)
- CHEK1 (checkpoint kinase 1)
- CPA4 (carboxypeptidase A4)
- KIF20A (kinesin family member 20A)
- KPNA2 (karyopherin subunit alpha 2)
- BIRC5 (baculoviral IAP repeat containing 5)
- MAGEA6 (MAGE family member A6)
- CCNF (cyclin F)
- PIMREG (PICALM interacting mitotic regulator)
- PLK1 (polo like kinase 1)
- PRR11 (proline rich 11)
- USP19 (ubiquitin specific peptidase 19)

Gene list: LPA2 An1
